# triflupromazine-1855

Organism: Homo sapiens
Source: Harmonizome dataset CMAP Signatures of Differentially Expressed Genes for Small Molecules
Set type: small molecule perturbation
Association: gene-small molecule associations by differential expression of gene following small molecule perturbation
Measurement: gene expression by microarray

Increased expression (99):
- DCTN1 (dynactin subunit 1)
- NR2F6 (nuclear receptor subfamily 2 group F member 6)
- ADAP1 (ArfGAP with dual PH domains 1)
- UBOX5 (U-box domain containing 5)
- ZNHIT2 (zinc finger HIT-type containing 2)
- TBC1D4 (TBC1 domain family member 4)
- CMAHP (cytidine monophospho-N-acetylneuraminic acid hydroxylase, pseudogene)
- ZNF778 (zinc finger protein 778)
- KLK1 (kallikrein 1)
- MYBPH (myosin binding protein H)
- ALDH4A1 (aldehyde dehydrogenase 4 family member A1)
- PEX26 (peroxisomal biogenesis factor 26)
- USF2 (upstream transcription factor 2, c-fos interacting)
- FKBP5 (FKBP prolyl isomerase 5)
- RPS2 (ribosomal protein S2)
- FRY (FRY microtubule binding protein)
- ABCF2 (ATP binding cassette subfamily F member 2)
- DOK3 (docking protein 3)
- DZIP1 (DAZ interacting zinc finger protein 1)
- FCER2 (Fc epsilon receptor II)
- TPP1 (tripeptidyl peptidase 1)
- CLEC3B (C-type lectin domain family 3 member B)
- GRWD1 (glutamate rich WD repeat containing 1)
- DAPK1 (death associated protein kinase 1)
- WDR6 (WD repeat domain 6)
- SUGP1 (SURP and G-patch domain containing 1)
- KMT2A (lysine methyltransferase 2A)
- NEK9 (NIMA related kinase 9)
- ZNF324 (zinc finger protein 324)
- PIK3IP1 (phosphoinositide-3-kinase interacting protein 1)
- RGS10 (regulator of G protein signaling 10)
- RPL35A (ribosomal protein L35a)
- OVGP1 (oviductal glycoprotein 1)
- SIGLEC7 (sialic acid binding Ig like lectin 7)
- DLX2 (distal-less homeobox 2)
- FCMR (Fc mu receptor)
- PPP5C (protein phosphatase 5 catalytic subunit)
- SETD6 (SET domain containing 6, protein lysine methyltransferase)
- ARRB1 (arrestin beta 1)
- SNRNP35 (small nuclear ribonucleoprotein U11/U12 subunit 35)
- ARMC8 (armadillo repeat containing 8)
- SLC25A16 (solute carrier family 25 member 16)
- QTRT1 (queuine tRNA-ribosyltransferase catalytic subunit 1)
- NEFH (neurofilament heavy chain)
- ZEB1 (zinc finger E-box binding homeobox 1)
- HADHA (hydroxyacyl-CoA dehydrogenase trifunctional multienzyme complex subunit alpha)
- BMP7 (bone morphogenetic protein 7)
- RECQL4 (RecQ like helicase 4)
- LUC7L3 (LUC7 like 3 pre-mRNA splicing factor)
- TBC1D30 (TBC1 domain family member 30)
- PNPLA4 (patatin like domain 4, phospholipase and triacylglycerol lipase)
- HDAC7 (histone deacetylase 7)
- CPTP (ceramide-1-phosphate transfer protein)
- DNAJB12 (DnaJ heat shock protein family (Hsp40) member B12)
- CDK3 (cyclin dependent kinase 3)
- EEF2KMT (eukaryotic elongation factor 2 lysine methyltransferase)
- STOM (stomatin)
- DSTYK (dual serine/threonine and tyrosine protein kinase)
- HNRNPM (heterogeneous nuclear ribonucleoprotein M)
- MAZ (MYC associated zinc finger protein)
- STAM2 (signal transducing adaptor molecule 2)
- PFN1 (profilin 1)
- CAMK2G (calcium/calmodulin dependent protein kinase II gamma)
- SLC67A1 (solute carrier family 67 member 1)
- EXOSC7 (exosome component 7)
- PPP4R4 (protein phosphatase 4 regulatory subunit 4)
- CDCP1 (CUB domain containing protein 1)
- PAFAH2 (platelet activating factor acetylhydrolase 2)
- MRPL34 (mitochondrial ribosomal protein L34)
- PORCN (porcupine O-acyltransferase)
- ICA1 (islet cell autoantigen 1)
- LINC00115 (long independently transcribed non-coding RNA 115)
- CORO2A (coronin 2A)
- HCFC1R1 (host cell factor C1 regulator 1)
- CA5BP1 (carbonic anhydrase 5B pseudogene 1)
- NUFIP1 (nuclear FMR1 interacting protein 1)
- NFKBIL1 (NFKB inhibitor like 1)
- DDX31 (DEAD-box helicase 31)
- TRPM2 (transient receptor potential cation channel subfamily M member 2)
- PSKH1 (protein serine kinase H1)
- KRIT1 (KRIT1 ankyrin repeat containing)
- ING1 (inhibitor of growth family member 1)
- FAM3A (FAM3 metabolism regulating signaling molecule A)
- NUP160 (nucleoporin 160)
- DMAC2L (distal membrane arm assembly component 2 like)
- SRCAP (Snf2 related CREBBP activator protein)
- GNL3L (G protein nucleolar 3 like)
- FBXW4P1 (F-box and WD repeat domain containing 4 pseudogene 1)
- TMEM70 (transmembrane protein 70)
- BHLHE41 (basic helix-loop-helix family member e41)
- L3MBTL1 (L3MBTL histone methyl-lysine binding protein 1)
- LSM4 (LSM4 homolog, U6 small nuclear RNA and mRNA degradation associated)
- TSPAN2 (tetraspanin 2)
- JAG2 (jagged canonical Notch ligand 2)
- PRMT7 (protein arginine methyltransferase 7)
- CES3 (carboxylesterase 3)
- HEMK1 (HemK methyltransferase 1, mitochondrial release factors N(5)-glutamine)
- EPM2A (EPM2A glucan phosphatase, laforin)
- PIN4 (peptidylprolyl cis/trans isomerase, NIMA-interacting 4)

Decreased expression (99):
- YJU2B (YJU2 splicing factor homolog B)
- GYS1 (glycogen synthase 1)
- SLC39A7 (solute carrier family 39 member 7)
- KIFC1 (kinesin family member C1)
- DNAJC1 (DnaJ heat shock protein family (Hsp40) member C1)
- FAM53B (family with sequence similarity 53 member B)
- TMEM254 (transmembrane protein 254)
- PRR4 (proline rich 4)
- PIP4K2C (phosphatidylinositol-5-phosphate 4-kinase type 2 gamma)
- ZNF672 (zinc finger protein 672)
- XPC (XPC complex subunit, DNA damage recognition and repair factor)
- CDKN1A (cyclin dependent kinase inhibitor 1A)
- WT1-AS (WT1 antisense RNA)
- VIM (vimentin)
- TNKS2 (tankyrase 2)
- LMNB1 (lamin B1)
- SGTA (small glutamine rich tetratricopeptide repeat co-chaperone alpha)
- LAIR2 (leukocyte associated immunoglobulin like receptor 2)
- ACTR8 (actin related protein 8)
- ASTE1 (asteroid structure-specific endonuclease 1)
- AGO4 (argonaute RISC component 4)
- NME7 (NME/NM23 family member 7)
- APH1A (aph-1A gamma-secretase subunit)
- MANEA (mannosidase endo-alpha)
- ATAD5 (ATPase family AAA domain containing 5)
- RNF121 (ring finger protein 121)
- CHST10 (carbohydrate sulfotransferase 10)
- RFNG (RFNG O-fucosylpeptide 3-beta-N-acetylglucosaminyltransferase)
- MAP3K2 (mitogen-activated protein kinase kinase kinase 2)
- HPS6 (HPS6 biogenesis of lysosomal organelles complex 2 subunit 3)
- CPNE7 (copine 7)
- ITGA2 (integrin subunit alpha 2)
- ZNF33B (zinc finger protein 33B)
- RNF2 (ring finger protein 2)
- KDM7A (lysine demethylase 7A)
- NRBP1 (nuclear receptor binding protein 1)
- USP19 (ubiquitin specific peptidase 19)
- F3 (coagulation factor III, tissue factor)
- PLAG1 (PLAG1 zinc finger)
- FKBP14 (FKBP prolyl isomerase 14)
- ARMC7 (armadillo repeat containing 7)
- POR (cytochrome p450 oxidoreductase)
- RNF146 (ring finger protein 146)
- UNC119 (unc-119 lipid binding chaperone)
- TM6SF1 (transmembrane 6 superfamily member 1)
- SNORA21 (small nucleolar RNA, H/ACA box 21)
- ZBED8 (zinc finger BED-type containing 8)
- HPSE (heparanase)
- KANSL1L (KAT8 regulatory NSL complex subunit 1 like)
- ZNF175 (zinc finger protein 175)
- TXLNG (taxilin gamma)
- THOC6 (THO complex subunit 6)
- ARHGAP12 (Rho GTPase activating protein 12)
- SNHG20 (small nucleolar RNA host gene 20)
- ADPRM (ADP-ribose/CDP-alcohol diphosphatase, manganese dependent)
- FANCF (FA complementation group F)
- STEAP3 (STEAP3 metalloreductase)
- SERPINE2 (serpin family E member 2)
- GIPC1 (GIPC PDZ domain containing family member 1)
- ALG9 (ALG9 alpha-1,2-mannosyltransferase)
- STARD8 (StAR related lipid transfer domain containing 8)
- MYO1E (myosin IE)
- TOM1L1 (target of myb1 like 1 membrane trafficking protein)
- SLC8B1 (solute carrier family 8 member B1)
- H2BC10 (H2B clustered histone 10)
- ECM1 (extracellular matrix protein 1)
- RNF141 (ring finger protein 141)
- LIG1 (DNA ligase 1)
- TNRC6B (trinucleotide repeat containing adaptor 6B)
- DNMT3B (DNA methyltransferase 3 beta)
- SNRPN (small nuclear ribonucleoprotein polypeptide N)
- WSB2 (WD repeat and SOCS box containing 2)
- N4BP2L2-IT2 (N4BPL2 intronic transcript 2)
- APOLD1 (apolipoprotein L domain containing 1)
- MT1HL1 (metallothionein 1H like 1)
- FBXO3 (F-box protein 3)
- RIGI (RNA sensor RIG-I)
- AREL1 (apoptosis resistant E3 ubiquitin protein ligase 1)
- URM1 (ubiquitin related modifier 1)
- PNMA1 (PNMA family member 1)
- BAX (BCL2 associated X, apoptosis regulator)
- FAM184A (family with sequence similarity 184 member A)
- PNOC (prepronociceptin)
- RPGR (retinitis pigmentosa GTPase regulator)
- TNNT1 (troponin T1, slow skeletal type)
- VPS54 (VPS54 subunit of GARP complex)
- FAM204A (family with sequence similarity 204 member A)
- MTERF4 (mitochondrial transcription termination factor 4)
- ANKRD40 (ankyrin repeat domain 40)
- STEEP1 (STING1 ER exit protein 1)
- TAF15 (TATA-box binding protein associated factor 15)
- ZNF10 (zinc finger protein 10)
- LINC00597 (long independently transcribed non-coding RNA 597)
- MLF2 (myeloid leukemia factor 2)
- DYNLT1 (dynein light chain Tctex-type 1)
- TBCCD1 (TBCC domain containing 1)
- IRAK4 (interleukin 1 receptor associated kinase 4)
- POLR1HASP (POLR1H antisense, pseudogene)
- LXN (latexin)
